# CRCGN015_MCF10A.TP53.M_24H:P07

Organism: Homo sapiens
Source: Harmonizome dataset Carcinogenome Chemical Perturbation Carcinogenicity Signatures
Set type: small molecule perturbation
Association: gene-small molecule perturbation associations by differential expression of gene following small molecule perturbation
Measurement: gene expression by L1000 assay

4-aminodiphenyl 100.07 um perturbation at 24 h in MCF10A.TP53.M (Carcinogenome)

Increased expression (32):
- COMP (cartilage oligomeric matrix protein)
- UBR7 (ubiquitin protein ligase E3 component n-recognin 7)
- SLC25A13 (solute carrier family 25 member 13)
- NUCB2 (nucleobindin 2)
- MAST2 (microtubule associated serine/threonine kinase 2)
- TIMM22 (translocase of inner mitochondrial membrane 22)
- ACAA1 (acetyl-CoA acyltransferase 1)
- GATA3 (GATA binding protein 3)
- TCFL5 (transcription factor like 5)
- GLRX (glutaredoxin)
- RRP12 (ribosomal RNA processing 12 homolog)
- IGHMBP2 (immunoglobulin mu DNA binding protein 2)
- INPP5J (inositol polyphosphate-5-phosphatase J)
- OPRPN (opiorphin prepropeptide)
- S100A4 (S100 calcium binding protein A4)
- FAM234B (family with sequence similarity 234 member B)
- HYOU1 (hypoxia up-regulated 1)
- NOSIP (nitric oxide synthase interacting protein)
- ANKH (ANKH inorganic pyrophosphate transport regulator)
- SIX6 (SIX homeobox 6)
- MLLT11 (MLLT11 transcription factor 7 cofactor)
- GNA15 (G protein subunit alpha 15)
- DYNC2I1 (dynein 2 intermediate chain 1)
- TNN (tenascin N)
- PPP4R3B (protein phosphatase 4 regulatory subunit 3B)
- BAMBI (BMP and activin membrane bound inhibitor)
- NFKBIE (NFKB inhibitor epsilon)
- HPRT1 (hypoxanthine phosphoribosyltransferase 1)
- OLAH (oleoyl-ACP hydrolase)
- COL4A5 (collagen type IV alpha 5 chain)
- IFRD1 (interferon related developmental regulator 1)
- SMR3A (submaxillary gland androgen regulated protein 3A)

Decreased expression (31):
GRWD1, COG2, CD81, NRIP1, RALGDS, TCEA2, DNAJC15, HOXA5, ALDH1A3, RFXANK, DDB2, CIAPIN1, HERC6, FUT3, SNX6, CBR3, SMARCD2, DECR1, EDNRB, PCCB, HSPB2, DHX8, DNAJB1, STAC, EZH2,
NUP93, LAMTOR2, TRAPPC2L, CEACAM5, CSTF2, GPM6B
